Set: LJP005 HS578T 24H-PD-0325901-3.33
Species: Homo sapiens
Database: Enrichr library LINCS L1000 Chem Pert
Set type: genes differentially expressed after treatment with a drug or compound
Resource: https://clue.io/

Up-regulated or higher (54):
MAGEA6, FEZ1, SLC25A4, SOX4, COL9A2, ITM2A, ATP1B1, TENT5A, F13A1, CDK5R1, STK26, DDR1, LMCD1, ME1, DCX, HLA-DQA1, MT1E, HSPB8, PALLD, NEFL, RGS16, IL32, HBB, YPEL5, NUPR1,
COL11A1, RHOB, CRYAB, SEC31A, PVALB, ITGAV, ALDH2, FHL1, PIR, GLUL, NCOA1, ACKR3, PDIA5, TSC22D3, MYCN, MAN2A1, CD58, ANK2, ABAT, BCAS3, IGKC, SELENOP, SELL, KDM5B, BCL3,
PTN, SERPINB1, MAGEA3, FOLR1

Down-regulated or lower (92):
SLPI, ENC1, CDKN2C, ITGA6, ANPEP, RBBP8, SLC20A1, GABRP, PCNA, MMP7, STX3, MYBL1, HSPD1, CKS1B, CHEK2, MELK, TPX2, UBE2E3, HMGA1, H4C3, PSMB8, EZH2, PCLAF, MKI67, FOSL1,
TSPAN4, CCNA2, HJURP, NET1, RAD51AP1, FUS, FOXM1, CDC6, NPY, CDK1, TFPI2, LIG1, BIRC5, SMC2, DTL, RFC2, DLGAP5, NIBAN1, SPC25, ALDH1A3, CCNF, FANCG, STX1A, ECM1, EIF5A,
MAD2L1, HELLS, MCM2, PCSK1, MCM4, TNFRSF21, CKS2, TOP2A, NDC80, U2AF1, UBE2C, NRGN, ASF1B, DNAJC9, CCND1, NETO2, MRPS16, MAFF, LSM4, ZWINT, POLE2, PNMA2, YBX3, TYMS, EMP1,
RRM2, PRKAR2B, UNG, FEN1, ATAD2, E2F2, UBE2S, PRKDC, USP1, TCN1, GINS1, CDCA4, PLK1, LAMP1, SLC16A3, ANP32A, NT5E
